Organism: Homo sapiens
Source: Enrichr library LINCS L1000 Chem Pert
Set type: genes differentially expressed after treatment with a drug or compound
Resource: https://clue.io/

Up-regulated or higher (36):
PIK3C2B, TSC22D3, SORD, TBC1D16, PODXL, CHRDL1, CP, WARS1, ANXA4, THYN1, TRIM29, MFAP3L, ASNS, CMAHP, FBLN1, ASS1, NRCAM, AGR2, CXADR, OBSL1, KCNMA1, STEAP3, GMDS, PIK3R1, UCP2,
ABCC3, CLDN10, CPE, LY6E, NPTX2, TMEM260, GSE1, PSAT1, BRCA1, LUM, TSPAN12

Down-regulated or lower (92):
- ADM (adrenomedullin)
- ADRB2 (adrenoceptor beta 2)
- AKAP12 (A-kinase anchoring protein 12)
- BCL2A1 (BCL2 related protein A1)
- BIRC2 (baculoviral IAP repeat containing 2)
- BMP2 (bone morphogenetic protein 2)
- CBLB (Cbl proto-oncogene B)
- CCL20 (C-C motif chemokine ligand 20)
- CCNE2 (cyclin E2)
- CD40 (CD40 molecule)
- CD55 (CD55 molecule (Cromer blood group))
- CRCT1 (cysteine rich C-terminal 1)
- CRIP1 (cysteine rich protein 1)
- CXCL1 (C-X-C motif chemokine ligand 1)
- CXCL2 (C-X-C motif chemokine ligand 2)
- CXCL3 (C-X-C motif chemokine ligand 3)
- CXCL8 (C-X-C motif chemokine ligand 8)
- DSG3 (desmoglein 3)
- DUSP14 (dual specificity phosphatase 14)
- DUSP5 (dual specificity phosphatase 5)
- EHD1 (EH domain containing 1)
- EMP1 (epithelial membrane protein 1)
- EMP3 (epithelial membrane protein 3 (MAM blood group))
- ETS1 (ETS proto-oncogene 1, transcription factor)
- FABP4 (fatty acid binding protein 4)
- FASTKD5 (FASTK mitochondrial RNA regulator 5)
- GADD45B (growth arrest and DNA damage inducible beta)
- GLRX (glutaredoxin)
- HECA (HECA ribonucleoprotein granule regulator)
- HMGA2 (high mobility group AT-hook 2)
- HMOX1 (heme oxygenase 1)
- ICAM1 (intercellular adhesion molecule 1)
- IER3 (immediate early response 3)
- IFI27 (interferon alpha inducible protein 27)
- IL1B (interleukin 1 beta)
- IL1RN (interleukin 1 receptor antagonist)
- IL32 (interleukin 32)
- IL6 (interleukin 6)
- ISG20 (interferon stimulated exonuclease gene 20)
- JAG1 (jagged canonical Notch ligand 1)
- JUNB (JunB proto-oncogene, AP-1 transcription factor subunit)
- KDM6B (lysine demethylase 6B)
- KLF4 (KLF transcription factor 4)
- KLF6 (KLF transcription factor 6)
- KLHL21 (kelch like family member 21)
- KRT14 (keratin 14)
- KRT6B (keratin 6B)
- LTF (lactotransferrin)
- MAFF (MAF bZIP transcription factor F)
- MAP2K3 (mitogen-activated protein kinase kinase 3)
- MAPKAPK2 (MAPK activated protein kinase 2)
- MCL1 (MCL1 apoptosis regulator, BCL2 family member)
- MICAL2 (microtubule associated monooxygenase, calponin and LIM domain containing 2)
- MIR22HG (MIR22 host gene)
- MYC (MYC proto-oncogene, bHLH transcription factor)
- NFKBIA (NFKB inhibitor alpha)
- NOTCH2 (notch receptor 2)
- NR4A3 (nuclear receptor subfamily 4 group A member 3)
- NTRK2 (neurotrophic receptor tyrosine kinase 2)
- PDE4B (phosphodiesterase 4B)
- PIM1 (Pim-1 proto-oncogene, serine/threonine kinase)
- PLAUR (plasminogen activator, urokinase receptor)
- PTGS2 (prostaglandin-endoperoxide synthase 2)
- PTHLH (parathyroid hormone like hormone)
- PTX3 (pentraxin 3)
- RBMS1 (RNA binding motif single stranded interacting protein 1)
- RELB (RELB proto-oncogene, NF-kB subunit)
- RHCG (Rh family C glycoprotein)
- S100A11 (S100 calcium binding protein A11)
- S100A12 (S100 calcium binding protein A12)
- SAT1 (spermidine/spermine N1-acetyltransferase 1)
- SDC4 (syndecan 4)
- SERPINB2 (serpin family B member 2)
- SERPINB9 (serpin family B member 9)
- SGK1 (serum/glucocorticoid regulated kinase 1)
- SIRPA (signal regulatory protein alpha)
- SLC16A1 (solute carrier family 16 member 1)
- SLC31A2 (solute carrier family 31 member 2)
- SLC6A8 (solute carrier family 6 member 8)
- SOD2 (superoxide dismutase 2)
- SPHK1 (sphingosine kinase 1)
- SPRR3 (small proline rich protein 3)
- TACSTD2 (tumor associated calcium signal transducer 2)
- TCL1A (TCL1 family AKT coactivator A)
- TLR4 (toll like receptor 4)
- TNF (tumor necrosis factor)
- TNFAIP3 (TNF alpha induced protein 3)
- TNFAIP6 (TNF alpha induced protein 6)
- TRIB1 (tribbles pseudokinase 1)
- TUBB2A (tubulin beta 2A class IIa)
- ZC3H12A (zinc finger CCCH-type containing 12A)
- ZFP36 (ZFP36 zinc finger CCCH-type)

Set: LJP006 HME1 3H-KIN001-043-10
